CRCGN012_HEPG2_24H:F06
Homo sapiens, Harmonizome dataset Carcinogenome Chemical Perturbation Carcinogenicity Signatures

budesonide 0.67 um perturbation at 24 h in HEPG2 (Carcinogenome)

Set type: small molecule perturbation
Association: gene-small molecule perturbation associations by differential expression of gene following small molecule perturbation
Measurement: gene expression by L1000 assay

Increased expression (43):
NUDT9, NOSIP, NFKBIA, E2F2, CYCS, RPL39L, STIMATE, PEX11A, NR1H2, SIRT3, RELB, P4HTM, DDIT4, SUV39H1, TBC1D31, SNAP25, GPATCH8, IKZF1, DENND2D, SMARCD2, DYNLT3, TIAM1, SFTPB, PPARG, CTSL,
CHI3L2, CEBPD, SPTSSA, CCDC86, GFOD1, IKBKE, GTPBP8, CCNF, FZD7, RIC8A, GPR22, ANKRD2, IL32, MAST2, B2M, MBNL1, CA3, P2RY1

Decreased expression (27):
- KDM3A (lysine demethylase 3A)
- CDC20 (cell division cycle 20)
- ST6GALNAC2 (ST6 N-acetylgalactosaminide alpha-2,6-sialyltransferase 2)
- ITGAE (integrin subunit alpha E)
- ADI1 (acireductone dioxygenase 1)
- LAP3 (leucine aminopeptidase 3)
- DSG2 (desmoglein 2)
- STUB1 (STIP1 homology and U-box containing protein 1)
- GDF15 (growth differentiation factor 15)
- IARS2 (isoleucyl-tRNA synthetase 2, mitochondrial)
- MAPK13 (mitogen-activated protein kinase 13)
- HSPB1 (heat shock protein family B (small) member 1)
- DUSP6 (dual specificity phosphatase 6)
- RPN1 (ribophorin I)
- ZNF586 (zinc finger protein 586)
- ZDHHC6 (zDHHC palmitoyltransferase 6)
- TXNRD1 (thioredoxin reductase 1)
- ZMIZ1 (zinc finger MIZ-type containing 1)
- VDAC1 (voltage dependent anion channel 1)
- SNX11 (sorting nexin 11)
- UBE3C (ubiquitin protein ligase E3C)
- CEP131 (centrosomal protein 131)
- TARBP1 (tRNA guanosine 2 -O-methyltransferase TARBP1)
- P2RX5 (purinergic receptor P2X 5)
- EIF5 (eukaryotic translation initiation factor 5)
- MSANTD2 (Myb/SANT DNA binding domain containing 2)
- PROSER1 (proline and serine rich 1)
